DYNLT3
Homo sapiens, CM4AI KOLF21J CRISPRi Gene Perturbation Atlas, Harmonizome

Up-regulated genes (254):
ACADL, ACHE, ACOT12, ACTA1, AFG1L, AKR7A3, ALDH3A1, ALKBH1, ALOX15, ALPG, ANGPTL7, ANKRD2, ANKRD40CL, ANKS4B, ANXA8, AOC2, APOA2, APOBEC3H, ASZ1, ATP6V0E2, BLACAT1, BMP1, BMP5, BSX, BTBD18,
BTBD19, BTNL9, C15orf62, C17orf113, CABP5, CABP7, CACNA1I, CACNG1, CARD18, CATSPER3, CATSPERD, CCDC166, CCDC68, CCL27, CD22, CD226, CD300LF, CD38, CELF6, CFAP61, CFHR3, CHRNA10, CIMAP1A, CKAP5, CKM,
CLEC16A, CLEC4C, CLIP4, CLRN1, CMA1, CMPK2, CNTFR, COL8A2, COMTD1, CPO, CPTP, CRTAC1, CSTA, CTU1, CX3CR1, CXADR, CXCL1, CYP2C19, CYP2E1, CYS1, DAW1, DLX2, DUXB, DYTN, EBI3,
EFCC1, ENHO, EPHA10, EPX, F2RL3, FAAP20, FAM163B, FAM180B, FAM221B, FGF7, FGF8, FLNB, FNDC7, FOXP2, FPR2, FRK, FUZ, GBA3, GCM2, GDNF, GET4, GINS4, GJA3, GNA15, GOT1L1,
GPR162, GPR78, GREP1, GUCY2F, GZMM, H3-5, HEPHL1, HGD, HMMR, HNRNPH3, HSCB, HSD11B1, HTRA4, IGFL2, IGSF22, IL17B, IL4, INSYN1, ITGBL1, KIF23, KIRREL2, KISS1, KLHL35, KNOP1, L3MBTL1,
LAMB4, LAPTM5, LBHD1, LMX1A, LONRF3, LSM5, LVRN, MAB21L2, MAP3K11, MAPK11, MARCOL, MMP12, MS4A15, MSANTD1, MYBPHL, MYH6, MYLK2, MYO7A, MYOCOS, NDP, NEUROD2, NHS, NKX2-2, NMBR, NPFFR1,
NPIPA2, NT5DC2, NXNL1, OCLN, OLIG2, OR13C3, OR52N2, OVCH1, OXER1, P2RY13, PABPN1L, PAG1, PCDHA1, PCDHA8, PCDHB10, PCDHGA4, PDF, PF4V1, PITX1, PLAAT4, PLVAP, POLD4, POLRMT, POU4F1, PPP1R14D,
PRB3, PRDM16, PRELID3B, PREX1, PRSS21, PSKH2, PVRIG, RAB44, RABEP2, RADX, RAMACL, RASA4B, RAX, RAX2, RNF222, RTN4RL1, S100B, SCNN1B, SCT, SEC13, SEPTIN14, SERTM1, SIM2, SLC35A5, SLC45A2,
SLC4A1, SLC6A4, SLC9A2, SLCO1B1, SLCO1C1, SMIM41, SMPD1, SMYD1, SOST, SOX18, SOX5, SPDYE11, SPINK6, SPMIP10, SPMIP9, STK36, SUN3, SYT11, TBC1D3L, TBCB, TBX1, TBX10, TEKT2, TLR8, TM4SF20,
TMEM100, TMEM115, TMEM121, TMEM125, TMEM191B, TMEM196, TMEM31, TMPRSS12, TMX3, TNFRSF6B, TRIM15, TRIM75, TSPAN16, TYK2, ULBP1, VCX3A, VXN, WDR4, XKR3, XRN2, ZC3H12D, ZFP28, ZNF304, ZNF492, ZNF572,
ZNF648, ZNF705A, ZNF98, ZSCAN30
